KU-C104493
Homo sapiens, Enrichr library LINCS L1000 Chem Pert Consensus Sigs

Set type: genes differentially expressed after treatment with a drug or compound
Resource: https://maayanlab.cloud/sigcom-lincs/#/Download

Up-regulated or higher (244):
CFB COL6A3 KLF6 LGALS1 ACSF2 TM4SF1 JUN NEBL TSPAN4 PGGHG MACROD1 MT1F IGFBP2 SCNN1A LIF PEG10 RCAN1 CR2 ADAMTS1 ITGB4 PTN PAN2 PER1 FBN2 MT1HL1
DDIT3 HAS2 F3 AKR7A2 CD55 TOX AOX1 LGALS3 MXRA7 SMURF2 ARHGEF2 PRSS3 SAT1 TNFRSF11B BMP2 PPDPF CDKN1A CRISPLD2 RRAGD KDELR3 TSC22D3 MSMO1 EGR1 GADD45B AOC1
GJA1 THBS2 DDAH2 SOX9 CXCL8 DDX3Y XPOT TLR4 STC2 WIF1 ID1 MT1E IMPDH2 VAT1 MTHFD2 TMEM176A DHRS2 RARRES1 GMDS FOSL2 BEX1 L1TD1 COL14A1 ICAM2 MT1H
FMO2 ADIRF VIL1 GDF15 HMGA1 FAM107A SERPINA1 ACAA1 IFITM1 COL6A2 CAPG EMP1 CYP4B1 CLDN3 SCD SPINT1 CD81 CCN1 CIB1 IFITM3 FABP4 EZR EIF1AY LGALS4 IGFBP5
KLF5 PHYH CBS KRT7 RPS6KA2 COL2A1 LRRC17 MME ASL SPINK4 RFTN1 COL9A3 ID3 NUP85 MT2A TNNC1 SGCE CHRDL1 TFF3 TPSAB1 AREG DIDO1 WSB1 VEGFC CRYAB
OLFM4 LTA4H MET MSLN SPINT2 S100A6 ANXA3 HERPUD1 G0S2 ANPEP SLIT2 ANK2 TNNT1 LSM5 MT1G ACOT7 AMDHD2 PHLDA1 BDH2 ARPP19 CYBRD1 RGS4 TNNI2 TACSTD2 EIF4EBP1
LDOC1 EREG RRAS2 TMT1A MT1X SLC2A3 IER3 ALDOB ACOT9 ANG AKAP12 RPS4Y1 PNKP SLC67A1 PHGDH EFEMP1 CCNB1IP1 COG5 KRT18 LOX ITPR3 CCN2 CHI3L2 SDC4 ADK
C2 KLF4 SFRP1 SEMA3B VEGFA USP9Y PTX3 KDM5D FSTL1 GPX3 SRPX AKR7A3 DSP FBP1 MGP ABAT ABI1 ABHD11 TSPAN8 SPRY2 PLPP3 OGN IL6 CXCL2 PSPH
CEBPG CFD SMS SHMT2 IGFBP3 KLF2 ALDH2 TPSB2 LY96 GPC3 CTSH APOLD1 POSTN MAPKAPK5 MYC MSRB2 INHBA PCK2 S100A2 PLS3 PHLDA2 GPX1 FKBP1B KRT19 COL4A3
NUPR1 KRT23 ASNS RNH1 ADD3 TMEM176B WIPI1 CRIP1 SERPINE1 ARHGAP29 S100A14 CD9 DDIT4 NTRK2 FLNB TRIP6 NFIL3 FOXN3 IFITM2

Down-regulated or lower (246):
REPS2, NAP1L2, CYC1, GALNT14, MPZL2, AURKA, NACC2, CLEC11A, ST3GAL6, GCNT3, FBXO28, FCER1A, EHD3, AQP3, CNOT6, HPGD, HSPA12A, PCF11, NOP16, GRWD1, ZNF512B, CNOT4, RNASE2, RRM2, TUBB4B,
ISCA1, DEGS1, IFI44L, PPIF, ITPKB, ASRGL1, MRTFB, HOXC6, KIF4A, SYNE1, KDM6A, TENT5A, CXCL10, LYPD1, TMEM70, SAMM50, NDUFA8, ADAM28, HSPA1A, SFRP4, MFAP3L, GUCY1B1, CRK, TXNDC9, COL7A1,
NAT1, CADPS2, ANGPT1, LY6E, CEP70, ZBTB1, STEAP3, RDX, MLLT3, SORL1, QPCT, THAP11, SPRR3, TOR1B, PLK1, IL1RAP, ABCG2, GNG11, APOL1, NLGN4X, PCSK1, TSPAN13, TIMM8B, PRKCB, RANBP6,
NMT1, RBM15, NPTX2, RBM4B, HSPA2, ARID4B, NR0B1, KIF20A, MAF, FOXO1, YTHDF3, SLC1A3, PLOD2, IFIT1, TOX3, TDO2, FAM111A, CIAPIN1, TCTN1, ESR1, MAFB, KMT5B, ST6GAL1, SPON1, KMO,
BAG3, KHDC4, OAS3, SMC1A, CLC, GLB1L2, CCNF, CHST1, SEC16A, AKR1B10, KCNS3, CLDN10, KEAP1, FAM13B, ATF5, SHROOM2, AKAP7, PAEP, C1RL, SPDL1, FEN1, ELP1, SPA17, PIGG, ATP5MG,
GALNT2, VPS4B, AMACR, IPO13, GCLC, HERC6, RUNX3, ZC3HAV1, KIAA0753, PEG3, NVL, HLA-DRB1, INSR, TCIM, CX3CR1, RBM14, DNAJC12, WT1, COL4A5, CDC5L, IFIH1, CKS2, TARP, FASTKD5, CRNKL1,
SLC25A14, SNRNP25, CCR2, EXOSC4, BCLAF1, GRAMD1C, RHOBTB3, NRIP3, ACSM3, ANKRD10, ARHGAP17, CCDC86, SKP2, IGF1, EDRF1, LPAR6, BRD8, FAM13A, KYNU, SPINK2, ALDH3A1, CIAO3, CADM1, CDC25A, HOPX,
NID1, GZMA, CLEC2B, VPS28, HOXB2, TSC1, SETD1B, DOLK, INA, ZNF45, PBX3, NKX2-2, SCGB2A1, AMIGO2, TXNL4B, S100A9, S100A8, MSH6, BTBD3, MSRB1, RXRA, TRAPPC3, NELL2, SLCO1B3, HMMR,
FANCL, RESF1, NUP50, NUP62, SMAD1, SLC26A2, JMJD6, SLC39A8, RNF6, PRG2, MARK1, NXF1, CDK13, CYP24A1, SRC, MRPL22, MRFAP1L1, CKAP2, CANT1, DNAJA1, SFPQ, UBR2, GUCY1A1, ANXA1, HSPA8,
RXYLT1, DDX3X, BASP1, ATP10D, MAP7, UBE4A, KMT2A, PPP2R1B, MAP3K5, PTS, SLC30A1, MMP10, SNX11, PDZD2, DNTTIP2, GLCE, ITGAV, NRIP1, HOXB7, GZMB, ZW10
